# Ell Polymerase Mediated Epidermal GSE155667 1

Organism: Homo sapiens
Source: Enrichr library RNAseq Automatic GEO Signatures Human
Set type: genes differentially expressed between conditions of a GEO RNA-seq study

Up-regulated or higher (250):
EFEMP2, PIK3IP1, CIART, RASSF8, JUN, SLC7A11, CAPRIN2, IFFO2, SEMA5A, MMP9, DYSF, RPS6KA2, CD59, IGFBP6, CDKN1C, MAMDC2, LHFPL2, IRS1, LRP10, MTHFD2, LURAP1L, TUBA1A, ARHGEF40, AHNAK2, CCDC80,
CLU, GPRC5B, NPR2, CDH2, NR1D1, CARD11, GRB10, CDK17, SQSTM1, DSEL, VCAN, ASS1, MAF, AKAP13, LMO7, ZNF469, DISP2, FAM193B, OSBP2, SPRR2A, FTL, NAGK, SPARC, SEMA5B, ANPEP,
UAP1L1, PMAIP1, MGLL, SNHG32, SPRR2D, SPATA20, CUL7, GABBR1, IGFBP3, CTSC, MAP1B, ADCY7, DUSP1, ADM2, THSD4, TBC1D3L, TRIB3, FSTL1, CBS, RFLNA, BIRC3, TMC6, RP11-958N24.1, ASAP2, MMP1,
RAB11FIP1, PCK2, RALA, BAMBI, SH3BP2, CDC42BPA, GXYLT1, LGALS3, POSTN, CDKN1A, OLFML2A, C1orf74, DSC2, ANKRD33B, MAMDC4, VIM, SESN2, SPRR1B, PLEKHG5, ASNS, SPOCK1, FILIP1L, TXNIP, PTPN21, IRS2,
EDN1, RRAD, PLAUR, ZFYVE1, SLC6A9, GARS1, STOML1, SEMA7A, SERINC3, MMP14, VLDLR, ULBP1, UAP1, MTRNR2L12, DUSP8, FZD8, COL1A1, KANK4, JARID2, CRABP2, LAYN, FERMT2, MEX3B, ITGB3, SPTAN1,
SERPINE1, MELTF, PLAT, IRF6, RND3, AKT3, FAS, NID2, NID1, NTN4, HMGA2, MMP10, GPSM1, SLC13A5, IDUA, ATP8B2, PPP2R5B, BMP1, DSG2, EMP1, ALS2CL, C6orf120, RRAS2, HMOX1, IL6R,
PPP1R15A, PNMA1, AKAP12, FOSL2, SOWAHC, ATOSB, ABI3BP, ELFN2, NPEPPS, ADAMTS9, BTG2, SLC26A2, DPYSL3, PLAU, ZSWIM8, GAA, ATP9A, UPP1, SLC12A6, MAPK11, LPCAT4, BMP4, CHAC1, CFL2, SH3KBP1,
IGF2, GADD45B, CLIP1, MAGED2, ADAMTS14, STC2, ZDHHC2, TPT1, FBN1, LAMC1, FTH1, TUBB3, TIMP2, MARCHF4, RHOB, LAMC2, BTG1, ATF3, SLC22A5, CORO6, CCBE1, RUSC2, LAMA3, NLRP1, CES2,
TP53I3, PKD1P1, ITGA5, DUSP10, LAMB3, MAN1A1, WSB1, MYO5B, PODXL, MEGF6, LRP1, ALDH1L2, ALOXE3, RCN1, ADAMTS7, NR1D2, JAG1, ZBTB10, GSN, ABCA1, SOX4, NIBAN1, KLF6, NPIPA1, KIAA0319L,
SYT14, MICAL1, LBH, ADCY9, DAPK1, STK40, TTLL3, POGLUT3, SLC6A15, FYN, IL32, STX12, ADAMTS1, GJB6, CRACDL, ABL2, ARHGAP26, AREG, MMP2, NRIP1, PSAT1, RHBDF2, RTN4RL1, TMEM131L, MFGE8

Down-regulated or lower (250):
RACGAP1, IFITM3, HSP90B1, TIMELESS, PGAM1, OAS3, CDCA8, SCD, KIF18B, CEP20, KIF20B, MCM7, KIF14, TPI1, HNRNPA1, HSPD1, SAMHD1, LGALS7B, ELOVL6, UHRF1, INSIG1, DEPDC1, FDFT1, TOP2A, SRSF2,
THBS2, SLC29A1, COL18A1, LGALS3BP, KLK5, DHFR, ASPM, HSP90AB1, TUBA1B, SACK1D, ACTN4, CDC6, TCOF1, CEP55, CDC20, IFIT3, LAPTM4B, GTSE1, IFIH1, ALDH18A1, POLD2, PALLD, CPA4, NUCLEOLIN, LDHB,
OAS1, KIFC1, FEN1, SCARB1, AMOT, MCM4, KNL1, CPNE3, PKMYT1, GJA5, BIRC5, DDX60, EDEM1, NCAPD2, CAV1, IQGAP3, TRIM29, KRT14, SMC4, KRT15, COL12A1, SRM, LMNB1, GSPT1, RRM1,
MCM3, GMFB, ATAD2, KRT8, PCSK9, LDHA, IGFL3, DNMT1, THBS1, KPNA2, KLK10, ANLN, AP1B1, MAT2B, DEK, MT2A, TMPO, GPI, SLC7A5, GM2A, MCM2, MAD2L1, TACC3, SORL1, YWHAZ,
MKI67, SSRP1, ADAR, SLC1A3, GLUL, DLGAP5, HSPA5, COL7A1, MYBL2, H2AX, FST, TINAGL1, CENPE, SLC25A5, BUB1, PTMA, EPN3, MTHFD1, RBBP8, KIF11, NUCKS1, MACC1, TRIP13, DHCR7, IFIT1,
TK1, KIF2C, KIF4A, STAT1, TNC, RIGI, BCAM, AURKA, IFI6, CORO1C, TUBA4A, MLXIP, SHCBP1, MLLT1, OAS2, CCND1, CANX, LMNB2, CCT3, HSP90AA1, TFCP2L1, CENPF, KRT6B, DAG1, SQLE,
UBE2S, CAPZA1, KRT5, CNTN1, PLK1, DIAPH3, CSE1L, NCAPG, DHCR24, NCAPH, CTNNAL1, PAICS, LY6E, CCNB2, TPX2, DHX33, FASN, ISG15, PARP9, HR, KIF22, BICD2, KRT6A, APMAP, PA2G4,
RRM2, STARD7, MCM10, PTTG1, NASP, PRR11, AP2M1, PRC1, CIT, HSPA8, KRT16P6, TRIM22, NPM1, ZWINT, ARHGAP11A, TEX2, DDX21, HMGCS1, ENO1, PARP1, NOLC1, SBSN, FANCI, FADS2, KRT18,
ARPP19, LAP3, HTRA1, FBL, CARD10, SPAG5, CTPS1, CCNA2, AGPS, NUSAP1, IGFBP2, TMEM97, MPZL1, ANP32A, MX1, NCAPG2, SFPQ, HJURP, CDK1, LDLR, SKP2, SERBP1, FGFBP1, SERINC2, KIF20A,
IFITM1, SFRP1, HMMR, PKM, EIF2AK2, MFAP5, POLE3, CCNB1, TENM2, SLC7A6, ATP1B3, HNRNPAB, FOXM1, KIF23, MAPK14, LARGE2, TUBB4B, CKAP2L, SMC2, GAPDH, BUB1B, PLSCR1, CALR, TRIM14, HERC6

Study: GSE155667
